Amifostine
Homo sapiens, Enrichr library LINCS L1000 Chem Pert Consensus Sigs

Set type: genes differentially expressed after treatment with a drug or compound
Resource: https://maayanlab.cloud/sigcom-lincs/#/Download

Up-regulated or higher (247):
ACAN, ACOX2, ACTG2, ADGRE5, ADM, AGAP1, AGT, ALPK3, ANGPT2, ANGPTL2, ANO3, ASPH, ASPN, ATP8B1, ATXN1, AUTS2, AZGP1, BARD1, BPHL, CA12, CALM3, CALML5, CALR, CBX3, CCL17,
CCL2, CCNF, CD200, CD320, CD36, CDC25B, CFI, CHD1L, CHMP6, CIDEA, CLIC1, CNOT2, COG2, COL15A1, COL6A2, CPA3, CPE, CRABP2, CTNNB1, CXCL14, CYTL1, DDN, DEFA5, DEPP1, DES,
DIPK1A, DLC1, DNALI1, DUSP3, DUSP4, ECM1, ECT2, EDN1, EGLN3, EPCAM, EPS8, ESR1, EVA1B, EXOSC4, EYA1, FBXW12, FGF13, FKBP11, FMOD, FNDC3B, FRZB, FST, GEMIN6, GINS1, GNG11,
GPSM2, GRB7, GREM1, GRWD1, GTF3A, GUCY1A1, GUCY1B1, HAMP, HDAC9, HEY1, HOPX, HOXC10, HOXC4, HOXC6, HSPA2, IGFBP5, IL13RA1, IL13RA2, IL17RB, IPO13, ITGA7, JUND, KANK1, KCNF1, KCNS3,
KIF18B, KIF20A, KMO, KPNA3, LAGE3, LAMA4, LIMS1, LIPF, LOXL2, LPL, LRIG1, LRP8, LSM5, LY6E, LYZ, MAP1S, MB, MCM6, MCTP1, MDK, MGP, MMD, MMP11, MMP7, MMP9,
MN1, MREG, MRTFB, MTHFD1, MUC5AC, NARF, NBEA, NCAM1, NDE1, NEK3, NFE2, NMU, NOTCH3, NPRL2, NPTX2, NRP1, NTHL1, OLFML2B, PARP2, PCOLCE, PCOLCE2, PDGFC, PDGFRL, PDLIM3, PDZRN3,
PFKL, PGAP3, PI3, PLCB1, PLEKHB1, PLEKHM1, PLIN2, PLK1, PLN, PLOD2, PLVAP, POLE2, PON2, POSTN, PPARG, PPP1R1A, PRODH, PRR11, PRSS3, PSD3, PSMA2, PSMD11, PTP4A3, QPRT, QSOX1,
RAB13, RAB20, RAMP1, RAP2A, RBMX, RBX1, REV3L, RFNG, RGS3, RGS5, RPL10, RRS1, RTN1, RUFY3, S100A10, S100A8, SALL2, SCAND1, SDC2, SELENOW, SERPINA1, SETD6, SFRP1, SHB, SLC24A3,
SLC25A14, SLC25A15, SLC27A3, SLC29A1, SLC5A6, SLCO4A1, SLN, SLURP1, SMAD1, SMYD2, SNX13, SORBS1, SPC25, SPDEF, SPP1, SPRY1, SSBP2, ST6GAL1, STC1, SUV39H1, SYNJ2BP, TACC2, TBC1D31, TBL1XR1, TBXA2R,
TFF1, TFF3, TFPI2, THBS4, TLE1, TM4SF1, TMEM45A, TNFRSF11B, TNFRSF21, TNIK, TPM4, TRAF5, TRIB2, TUBB2A, TXNDC9, UBL4A, UGP2, USP13, YWHAE, ZNF239, ZNF395, ZNF721

Down-regulated or lower (249):
LTA4H, BHLHE41, CD81, HSPA4L, YME1L1, LY86, NFIL3, CAPG, SIDT2, AOX1, MARCKS, SLC22A5, ALAD, TLR4, CTSB, OLFML2A, ATF3, TCL1A, ANPEP, BAX, ZNF331, RTCA, CXCL8, CLIC5, DHRS2,
CES2, BTG2, CEACAM8, LAMB3, SLC7A5, UBE2M, EIF5A, SLC1A1, SLC2A5, PRPF4, GSTP1, AOC1, AKR1B1, CYBB, DNAJC6, F3, EPS8L2, CLU, PSAT1, HMOX1, CLIC4, PLAT, EIF2S3, ELL2, EAF2,
KAZN, IFI27, EPPK1, TBC1D9B, NCF2, FXYD3, SGPL1, MALL, NEFH, OPTN, GPRC5A, SELENOP, ANOS1, CLCA4, MS4A1, TNFAIP2, NCKAP1L, MAMLD1, VAT1, ALOX5AP, GPR183, OLR1, SLC14A1, CLDN1, STMN2,
MT1E, TNFAIP3, ALDH7A1, CDKN1A, TUFT1, CPS1, SCRIB, S100A2, RNASET2, IL1A, TNFSF10, KLK11, TRIM36, PTGDS, S100A12, ASNS, ACSF2, MMP10, ADA2, PTGER4, TPD52, UPK1B, BLVRB, ENTPD4, PMAIP1,
CXCL10, APLP2, HMG20B, KRT17, GADD45A, KLF4, RGS13, SLC17A6, CHPT1, LDHB, NR4A2, XAF1, MRPS16, PSAP, FMO1, TNFRSF10B, CCDC88A, IDH3A, PCK2, TMOD3, LRRC59, MS4A6A, PTP4A1, VCL, PLAC8,
TSPAN13, MCOLN1, CDC42EP3, KLF10, DEFA4, CRISPLD2, BANK1, SIK1, CCN2, PIEZO2, ALCAM, CYP4B1, C3, FOLR1, FOXC1, CYBRD1, CHP1, KRT7, CXCL9, PINK1, CRYAB, PPIG, FBLN5, ZDHHC11, GABARAPL1,
SLC39A6, ATP1A1, SCGB1A1, DLD, EIF1AY, PRNP, LGALS3BP, SORD, FOSB, BST2, BASP1, AVPI1, PRDX1, FBN1, FHOD3, FOSL2, KCTD12, TRIP6, GPX1, KRT14, DKK2, MOAP1, RARRES1, NAMPT, TP63,
EPB41L3, FDXR, BCL6, AIM2, HCLS1, CHAC1, CFD, TCN1, TRIM22, PLAUR, ACOT7, SLC15A2, NAV3, ALDH3B1, C7, CEACAM1, CTH, PPIF, NPC1, COL4A3, MAP1LC3B, CSTA, ANXA3, G0S2, CXCL2,
DNAJB1, NPC2, LRRN3, SGK1, TICAM1, BEX3, MSMB, ATF4, HSPA6, ZNF185, ITPRID2, BPI, DNAJB2, ARPC1B, CLASRP, SNAPC1, KLF5, RTN3, TAGLN, GGT1, NR4A1, TCTA, MAN2B1, CD177, FASTKD5,
FUCA1, CEBPA, SLC3A2, SSR3, DNAJB9, HERPUD1, GOLT1B, E2F2, EGR2, ING2, BTBD3, FTH1, HSPA9, SLC25A4, PNMA8A, PIP5K1B, PELI1, CHGB, IRF8, SERPINB2, TARBP1, PAQR6, CEBPG, CXCL13
